Gene set: CPC008 A375 24H-vu0365117-1-10.0
Species: Homo sapiens
Database: Enrichr library LINCS L1000 Chem Pert
Set type: genes differentially expressed after treatment with a drug or compound
Resource: https://clue.io/

Up-regulated or higher (82):
- HOMER2 (homer scaffold protein 2)
- IL16 (interleukin 16)
- NRIP3 (nuclear receptor interacting protein 3)
- TGM2 (transglutaminase 2)
- FAM234B (family with sequence similarity 234 member B)
- APEH (acylaminoacyl-peptide hydrolase)
- TJAP1 (tight junction associated protein 1)
- ABI2 (abl interactor 2)
- ITGA2B (integrin subunit alpha 2b)
- ATP2C1 (ATPase secretory pathway Ca2+ transporting 1)
- MSX1 (msh homeobox 1)
- MACROH2A1 (macroH2A.1 histone)
- PDE4A (phosphodiesterase 4A)
- VEGFA (vascular endothelial growth factor A)
- TFCP2 (transcription factor CP2)
- KHDRBS3 (KH RNA binding domain containing, signal transduction associated 3)
- PRPF18 (pre-mRNA processing factor 18)
- FBLN1 (fibulin 1)
- CEP104 (centrosomal protein 104)
- NUDT21 (nudix hydrolase 21)
- ELF5 (E74 like ETS transcription factor 5)
- TBC1D1 (TBC1 domain family member 1)
- PAGR1 (PAXIP1 associated glutamate rich protein 1)
- GOSR1 (golgi SNAP receptor complex member 1)
- ADRA1A (adrenoceptor alpha 1A)
- C1orf56 (chromosome 1 open reading frame 56)
- GAS2 (growth arrest specific 2)
- COIL (coilin)
- UMPS (uridine monophosphate synthetase)
- ULK2 (unc-51 like autophagy activating kinase 2)
- NR0B2 (nuclear receptor subfamily 0 group B member 2)
- CEP290 (centrosomal protein 290)
- IGKC (immunoglobulin kappa constant)
- CACNG4 (calcium voltage-gated channel auxiliary subunit gamma 4)
- CST6 (cystatin E/M)
- FSD1 (fibronectin type III and SPRY domain containing 1)
- COL4A1 (collagen type IV alpha 1 chain)
- CLN5 (CLN5 lysosomal BMP synthase)
- KCNK5 (potassium two pore domain channel subfamily K member 5)
- COL4A3 (collagen type IV alpha 3 chain)
- KCNMA1 (potassium calcium-activated channel subfamily M alpha 1)
- ODR4 (odr-4 GPCR localization factor homolog)
- MBNL1 (muscleblind like splicing regulator 1)
- HUNK (hormonally up-regulated Neu-associated kinase)
- RENBP (renin binding protein)
- IMPG1 (interphotoreceptor matrix proteoglycan 1)
- LOX (lysyl oxidase)
- PPCDC (phosphopantothenoylcysteine decarboxylase)
- VCL (vinculin)
- FOXC2 (forkhead box C2)
- ITGA6 (integrin subunit alpha 6)
- PLXDC1 (plexin domain containing 1)
- IGHM (immunoglobulin heavy constant mu)
- GMDS (GDP-mannose 4,6-dehydratase)
- OTOF (otoferlin)
- VIPAS39 (VPS33B interacting protein, apical-basolateral polarity regulator, spe-39 homolog)
- HTR3A (5-hydroxytryptamine receptor 3A)
- IFT81 (intraflagellar transport 81)
- PLSCR2 (phospholipid scramblase 2)
- PATJ (PATJ crumbs cell polarity complex component)
- NRG1 (neuregulin 1)
- PTK2B (protein tyrosine kinase 2 beta)
- ARHGEF10 (Rho guanine nucleotide exchange factor 10)
- NPM1 (nucleophosmin 1)
- RB1 (RB transcriptional corepressor 1)
- NR0B1 (nuclear receptor subfamily 0 group B member 1)
- CACNG5 (calcium voltage-gated channel auxiliary subunit gamma 5)
- PRY (PTPN13 like Y-linked)
- ITGA5 (integrin subunit alpha 5)
- POU3F2 (POU class 3 homeobox 2)
- SPR (sepiapterin reductase)
- ZXDB (zinc finger X-linked duplicated B)
- BBS4 (Bardet-Biedl syndrome 4)
- ITCH (itchy E3 ubiquitin protein ligase)
- ANGEL2 (angel homolog 2)
- KAT7 (lysine acetyltransferase 7)
- CCKBR (cholecystokinin B receptor)
- LMO4 (LIM domain only 4)
- ZXDC (ZXD family zinc finger C)
- CTRB2 (chymotrypsinogen B2)
- EPHB2 (EPH receptor B2)
- FBLN2 (fibulin 2)

Down-regulated or lower (104):
AASDHPPT, ABCF3, ABCG4, ABLIM1, ACOX3, ACSBG1, ADCY2, ADRB2, AGK, AGPAT1, AGPAT2, ALOX5AP, ANO10, AP1S1, AP1S2, ARHGAP25, ARL3, ARMH3, ASPH, ATP2C1, ATP6V0E1, ATPAF2, B4GALT3, BABAM2, BAIAP3,
BBS10, BCL10, BLK, BOP1, CCDC25, CCDC33, CCDC40, CCHCR1, CD33, CDK10, CEP57, CES3, CHD3, CHRNG, CISD1, CORO1A, CSNK2A1, CYLD, DAPK2, DAPK3, DCC, DCP1A, DCPS, DRD1, DUSP3,
DYRK1B, EBP, ECEL1, EGFR, EIF1AX, EPHB1, FERMT2, FGFR3, FMO2, FRMPD4, FST, FZD7, GAP43, GAPDH, GPD2, HFE, HOXB8, ITGB4, LSR, MELK, METRN, MFSD1, NALF2, NEU2, OXA1L,
PIK3C2B, PIK3R3, PIN1, PIP4K2B, POLR1HASP, PYGL, RAB11FIP2, RAB4A, RETREG2, RRP12, SLC25A14, TOR1A, TP53BP1, TPD52L2, WIPI1, ZNF586, ZNF783, ZNF787, ZNF79, ZNF839, ZNHIT2, ZNHIT3, ZNHIT6, ZP2, ZPBP,
ZSCAN12, ZSCAN16, ZYX, ZZEF1
